Implicated Tdp-43 Sustains Stmn2 GSE121569 1
Homo sapiens, Enrichr library RNAseq Automatic GEO Signatures Human

Study: GSE121569
Set type: genes differentially expressed between conditions of a GEO RNA-seq study

Up-regulated or higher (250):
ABCC4, ACHE, ACSS2, ADA, ADAP2, ADCY7, AHNAK2, AK7, ALOX5AP, AMD1, AMPD2, ANGPTL4, ANO4, APOC1, AQP3, ARHGAP36, ARL4C, ATRX, BMPER, BOP1, CACNB1, CARS2, CCKAR, CD58, CD59,
CDC42EP4, CDK14, CDK16, CDK5, CERCAM, CHRNA9, CHRNB4, CIPC, CKMT1B, CNST, COL16A1, COL27A1, CPLX2, CSRNP1, CXXC5, CYGB, CYRIA, CYTL1, DEXI, DIPK1B, DIRAS1, DISC1, DOCK9, DOK5, DRP2,
DSP, EFHD2, EGFLAM, EGLN3, EGR2, EML2, EML4, ENAH, ENC1, ENO1, EPB41L3, FADS3, FAM120A, FAM131C, FAM43A, FAM43B, FASN, FBN1, FHL3, FOXP1, FSD1, FTSJ1, FUT1, G3BP2, GAL,
GALNT6, GALNT9, GAP43, GNG3, GPX3, GTF3A, HAS1, HIF1A, HIVEP3, HMOX2, HMX2, HTR1B, IGFBP5, INAFM1, INHBA, IPO11, IRS2, JAM2, KATNB1, KCNC4, KCNK12, KCNK4, KCNQ4, KDM4B, KHK,
KIAA1217, KLF7, KREMEN2, KRT7, LDHA, LGMN, LHFPL2, LOXL3, LOXL4, LPCAT3, LPCAT4, LRRC2, LRRFIP1, LTBP3, LYPD1, MAP3K6, MCRIP2P1, MCUB, MEIS3, MELTF, MMP1, MOGS, MPZ, MTARC2, MUC3A,
MYBPC2, MYC, MYO7A, MYOZ3, NAP1L3, NCS1, NME2, NPAS1, NT5DC2, NTM, NTMT1, NUMBL, OBSCN, ORAI2, P2RX5, PC, PCBP3, PDE2A, PDLIM4, PDSS1, PDZD7, PFAS, PHLDB2, PIK3AP1, PIK3R2,
PIRT, PLEKHA4, PLEKHD1, PLP2, PMEPA1, PNP, PODXL, POP1, PPM1J, PRMT2IP, PRR5L, PTP4A1, PTP4A2, PTPRE, PTPRU, PUS7, PUSL1, PVR, PXN, RAB15, RASL10B, RCAN2, RCN3, RELL2, RELT,
RFLNB, RP11-432B6.3, RP11-95M15.2, RSPO4, RUVBL2, S1PR5, SACK1G, SARM1, SARS2, SAT2, SCARB1, SCN5A, SEC14L2, SELENOM, SEMA3G, SEPTIN4, SEPTIN9, SERPINB9, SETD7, SIGMAR1, SIPA1, SLC16A1, SLC17A9, SLC18A3, SLC22A4,
SLC25A23, SLC29A2, SLC35F2, SLC36A1, SLC39A14, SLC43A3, SLX1B, SMAD9, SMIM3, SPIB, SPOCD1, SPSB1, SREBF1, ST3GAL5, STEAP3, STOM, STX1B, STX2, SYN1, SYT17, TAMALIN, TBC1D16, TC2N, TESC, TGFBR3L,
TH, THBS2, TINAGL1, TIPE1, TLN2, TMEM120A, TMEM151A, TNFAIP6, TNFRSF1A, TNFSF15, TOMM34, TP53I11, TP53INP2, TRABD2B, TRIM47, TRPV2, TTF2, TUBA4A, VDR, VEGFB, VWA1, WARS1, WDR43, WNT5A, ZNF469

Down-regulated or lower (250):
SPOCK3, AOAH, FAM133B, ZNF682, ASPM, DTL, LRRIQ1, MGAT4C, SIRT7, B3GALT1, BIRC5, CTD-3105H18.16, LIN28A, HJURP, HMGB2, TOP2A, RP11-147I3.1, MESD, DENND6A, FLT3, RNF38, SALL1, C2orf68, WTIP, CDC23,
PCDH10, LRP11, CHRM2, JARID2, C2CD5, LRRC4, BRD8, ACMSD, ANK3, CHIC1, ATAD2B, ADGRL3, CNTN6, MEIS2, ONECUT3, ZNF254, ZNF430, AACSP1, ASXL3, PDE7A, TMEM42, MCM7, FAM217B, ATXN1L, UBN2,
BTD, CH17-258A22.4, PHF3, MAP3K10, BPTF, KIAA0319L, RSPH14, IGDCC3, CHL1, KSR2, RP11-415I12.2, SYT4, ATP9B, CDC25C, SH3BGRL2, MAML3, REPS2, ZNF33B, TNNI3K, CDK1, ANKFY1, ZCCHC18, NUTM2D, SPACA9, ARHGEF12,
ZNF890P, TNFAIP8, NRXN1, CADM1, PHIP, HMGN2, ARFIP1, KRABD2, PCDHB4, CDH7, ZSCAN30, ETV1, GTF2IP20, BLM, BORA, BDNF, DNAAF9, ZWINT, LMBR1L, RORA, ENTPD4, TYW5, AGPAT3, C5, GPM6A,
SNRNP200, NR6A1, PCDHB14, FILIP1, CCDC88B, MYO15B, CREB3L4, GLRA2, SKP2, ACVR2B, OPN3, CNTNAP2, PAX6, TOR2A, KLHL24, PAM, ST8SIA4, ZNF518A, RPA3, KCNJ16, CENPF, NTNG1, CEMIP2, TOX3, CREBRF,
TPRG1L, TUFT1, TREX1, RPL12P30, CSMD3, MEGF9, SUCO, CBLB, NBPF11, TBCEL, ZSWIM5, TRIM71, RAD51AP1, AC105052.1, GREB1L, CDKN1B, LNPEP, PRTG, MTBP, CETN2, GATM, UNC119, COQ8A, NRCAM, IQCN,
ZBED8, MAGI2, DDX50, DCC, KDM7A, YPEL1, CACFD1, SLC25A18, ZNF334, FBXO28, RALYL, PALS1, BBS10, ELOVL2, VPS4B, ING4, ZNF7, ZFP62, LIPA, CILK1, ST6GALNAC6, SEMA6A, OTUD4, HIF1AN, CDH12,
PBK, DNASE1, SLC17A6, KLF11, NRAS, ROBO2, NRF1, PCDHB9, RP11-613M10.8, CCNG2, RELN, ADH1A, ANKRD40, ZMAT1, EPG5, ASF1B, TMEM64, CEP55, NWD2, SGK3, ZNF747, SENP8, MTSS1, VWC2L, RP11-644F5.10,
ADAM17, CDC14B, TXNIP, SMIM14, DHRS12, ZNF788P, SPSB3, OLFM3, GALC, PRKAB1, EFCAB11, KLHL14, NR1D2, FGD4, SNX8, RRM2, GTF2IRD2B, GOLGA2P7, EPDR1, ORC1, PBLD, CADM2, CDCA2, ELAVL4, SLC35A5,
INPP4B, CCDC7, DMD, CPT2, GPCPD1, DRC9, BAAT, TAFA2, DAG1, EIF4A2, CGN, COMMD3, DMRTC1B, KLHL35, MB21D2, RP11-213G2.3, TBC1D9, GS1-124K5.2, SECISBP2, RECK, TRPM3, BNIP2, HBP1, AC007906.1, ST6GAL2
